# Yersinia enterocolitica_mouse_Peyer's patch_GDS2100_microbe:84

Organism: Mus musculus
Source: Enrichr library Microbe Perturbations from GEO
Set type: genes differentially expressed after infection
Resource: http://www.ncbi.nlm.nih.gov/geo/

Up-regulated or higher (418):
Rab5if Aopep Bkgd Susd6 Abcb1a Abcd3 Acaa1a Acaa2 Ace Ace2 Aco2 Acsl5 Actn4 Adamdec1 Adh1 Ahcyl1 Ahnak Akirin2 Akr1c13 Aldh1a1 Aldh9a1 Aldob Anapc5 Ang3 Anp32b
Anpep Anxa11 Anxa2 Anxa4 Ap3b1 Ap3d1 Apbb1ip Apoa1 Apoa4 Apob App Arf4 Arl6ip1 Arpc2 Atl2 Atp1a1 Atp1b3 Atp5f1a Atp5f1c Atp5c1-ps AU040320 Azin1 Bach1 Basp1 Bcl6 Becn1
Bgn Brd4 Btg2 C3 C4a C78339 Calm1 Calml4 Capza2 Cbfb Ccl21a Ccng2 Ccnl2 Ccr6 Cct4 Cct7 Cd164 Cd24a Cd47 Cd63 Cd74 Cdc42se2 Cdr2 Chchd10 Chchd3
Chd4 Chpt1 Chuk Cldn7 Clk1 Clta Cltc Clu Cmip Cmpk1 Cndp2 Col4a1 Copb2 Cox6a1 Cps1 Cpt1a Cs Csnk1a1 Ctnnb1 Cubn Cul3 Cyb5a Cyb5r4 Cyc1 Cyp2b10
Cyp3a11 Cyp3a13 Cyp3a16 Cyp4b1 Dap Dbnl Ddx17 Ddx39b Ddx5 Defa2 Defa17 Defa23 Defa24 Dek Dnaaf10 Dnaja1 Dstn Dync1h1 Dynll1 Dynlt1a Eeig1 Eif1 Eif3d Eif4a2 Emp1
Enpep Epcam Erdr1x Esd Etfa Ewsr1 Ezr F11r Fabp1 Fabp2 Fam120a Fam76b Fbl Fcgbp Fkbp4 Fkbp5 Flii Fmo5 Fos Fth1 Gabarap Ganab Gapdh Gdi2 Gjb2
Glrx3 Gm11847 Defa30 Gm15772 GM19286 GM19491 Gm4354 Gm4983 Gna13 Gnai2 Gnas Gng5 Golm1 Gorasp2 Gpd1 Gpd2 Grk6 Gsk3a Gstm1 Gstp1 Guca2b Gk H2-K1 H2-Q1 H2-Q7
H2ac6 H2az1 H2az2 H3f3a H3f3b Hadh Hdlbp Heph Herc1 Herpud1 Hif1a Hint1 Hmgn1 Hnrnpa2b1 Hnrnpd Hnrnph1 Hpgd Hsd17b11 Hsd17b4 Hsp90aa1 Hsp90ab1 Hsp90b1 Hspa8 Id2 Idh1
Ifitm3 Igha Igk-V1 Igkv4-68 Igkv4-70 Igkv4-72 Iglc2 Il10rb Impa1 Irf8 Isoc1 Itln1 Itm2b Ivns1abp Jtb Kansl2 Kctd12 Kdelr1 Krt20 Laptm4b Lats2 Lct Ldha Lgals3 Lgals4
Lmo7 LOC674800 Lpgat1 Lrba Lrrc59 Lta4h Ly6e Lyz2 Macf1 Mapk6 Marchf6 Mat2a Max Mbnl1 Mcfd2 Mcl1 Mdh2 Mef2d Mertk Mfge8 Mia2 Ifi211 Morf4l1 Mpeg1 Mpp1
Mrfap1 MARC2 Mtv43 Muc17 Myh9 Mylk Naa60 Nckap1 Ndfip1 Ndufa5 Ndufb5 Ndufb8 Ndufb9 Nfe2l2 Nfkb1 Nherf1 Noct Npm1 Nucleolin Nudt4 Oga Ogdh Pabpc1 Papss2 Pcbp1
Pcbp2 Pck1 Pdcd4 Pdhb Pgk1 Phb2 Phyh Pisd Pkm Pmp22 Ppa1 Ppia Ppp1cc Ppp1r15b Ppp1r21 Ppp3r1 Pptc7 Prdx1 Prkar1a Prnp Psma3 Psma4 Psmc6 Psmd1 Ptk2b
Ptma Ptp4a1 Pxk Rab5a Rac1 Rack1 Rad21 Ran Rbbp7 Rbp2 Retreg1 Rflnb Rhob Rnasek Rnf10 Rnf141 Rpl19 Rpl21 Rpl28 Rpl5 Rpl7 Rpl7a Rpn2 Rps10 Rps11
Rps19 Rps2 Rps26 Rps3a1 Rps6 Rsrp1 Sat1 Scd2 Scx Sec23a Sec31a Selenot Septin7 Serinc3 Serp1 Serpinb6a Sf3b1 Sft2d1 Sfxn1 Sgk1 Shisa5 Shroom3 Slc12a2 Slc25a15 Slc2a2
Slc35d1 Slc51a Slc5a1 Slc6a8 Slmap Smad4 Smc4 Snx3 Sp1 Spint1 Sptbn1 Srsf11 Srsf5 Srsf6 Ssrp1 Stk10 Stmn1 Suclg1 Sumo1 Sumo3 Svil Tab2 Tax1bp1 Tef Tkt
Tm4sf5 Tm9sf2 Tmed4 Tmed7 Tmem165 Tmem176b Tmod3 Tmsb4x Tob1 Top1 Tpt1 Tra2b Trak1 Trim25 Tsc22d1 Tuba1a Tuba1b Tuba1c Tubb5 U2af2 Uba2 Ubc Ube2r2 Ubl3 Ugdh
Ugt1a10 Ugt2b34 Uqcrb Uqcrc2 Vapa Vil1 Vps54 Xist Xpo7 Xpr1 Ybx1 Ywhah Reg1 Zfand6 Zfp36l1 Zmiz2 Zmynd11

Down-regulated or lower (182):
Pnp, Tff3, Atp6v0e2, Eno1b, Rps15a, Ndufa11, Sprr2i, LOC544903, Ndufa7, Defa20, Rpl8, Dhrsx, Fkbp8, Slc7a7, Ly6d, Rpl41, Sprr2j-ps, Surf4, Cystm1, Ptms, Mxd1, Rps3, Tagln2, Cd38, Myl12b,
Atp5f1e, Ftl1-ps2, Rpl27a-ps4, Tmsb10, Cd52, Tfrc, Tspo, Txn2, Sprr2g, Llgl2, Pigr, IghmAC38.205.12, Pim1, Sem1, Ndufb2, Scp2, Eif3k, Rhog, Nop10, Arln, Arhgdia, Mif4gd, Hnf4a, Rps5, Mgst3,
Defa35, LOC100046359, LOC100045292, Vamp8, Rps28, Rps16-ps2, Atp5mj, Reg3g, Gnai3, Ddc, Rpsa-ps10, Rps27rt, Aldoa, Spink4, Ighv1-74, Reg3b, Krtcap2, Dhrs1, Cyba, Mt2, H2-Aa, H2-Eb1, Cfl1, Cox7c, Ighg,
Rpl13, Sprr2e, Aoc1, Rpl27a, S100a10, Arf1, Gm10221, Rplp1, Rnf5, Rplp0, Fkbp2, Hk1, Elf3, Rabac1, Banf1, Clca1, Dbi, Fam3d, Atox1, St3gal4, Gm6570, Npc2, Uqcr11, Cd53, Krtap5-1,
Ighv14-2, Rps7, Jund, Capn1, Apoc2, Ceacam1, Sod1, Ighg2b, Plac8, Igkc, Cox7a2, Arpc3, Slc39a4, Elob, Apoe, Pgls, Cdhr5, Igkj1, Btf3, Rpl34, Plk3, Pla2g1b, Lgals2, Laptm4a, Actb,
Clptm1, Txn1, Rpl36, H2-DMb1, Grcc10, Cd37, Micos10, Igkv12-46, Psmb10, Defa-rs12, Rac2, Mthfs, Ppp4c, Cd99, Rps23, Ppdpf, Hcfc1r1, Ywhaz, Tradd, Lgals9, Slc25a10, B2m, S100a6, Sprr2a1, LOC100043921,
Sprr2b, Limk1, Igk-V28, Cyp4v3, H2-Q2, Rpl22l1, Crip1, Gpx2, Myh14, Psmb3, Ubl5, Bsg, Ighv1-54, Fabp6, Sec61b, Cd79a, Ighm, Uqcrq, Muc13, Ctsd, Ltb, Bin1, Slc34a2, Dnase1, Vnn1,
Rpl37a, Vmp1, Aamp, Rps18-ps6, Snrpb, Arf5, Naga

Study: GDS2100
